ABI3BP
Homo sapiens, Harmonizome dataset LINCS L1000 CMAP CRISPR Knockout Consensus Signatures

ABI family, member 3 (NESH) binding protein.  (NCBI Entrez Gene Database, 25890)

Link: https://ncbi.nlm.nih.gov/gene/25890
Set type: gene perturbation
Association: gene-gene associations by differential expression of gene A following perturbation of gene B
Measurement: gene expression by L1000 assay

Increased expression (250):
DNAJA3, NFATC3, HBB, HS2ST1, HOPX, TSPAN13, DCK, TMT1A, PCP4, CXCL14, AKR1C3, TFPI, PHACTR2, NRGN, LYZ, RAD23B, PRDX2, TSPAN7, NMU, SPTSSA, BCHE, CPVL, MT1E, AKAP7, CA2,
NPY1R, PLOD2, CHRDL1, ASF1A, ITGAE, DEFA4, BANK1, C7, GGH, CCND2, TXNDC9, LPAR6, KLRB1, NPTX2, FBXO11, TMSB15A, SRP9, LMO3, SUB1, RPA3, FBXO5, PRKACB, CST3, ARL6IP1, MT1F,
THAP12, H1-0, TMEM106B, RAD51AP1, GTPBP8, MECOM, TMX1, SEC23A, MAD2L1, GNG10, FCER1A, POLE2, ATF1, CRIP2, TM7SF2, TSPAN6, NPM3, HBD, IKZF1, DCPH1, MDFIC, PLN, AMD1, CGRRF1, A2M,
LGR4, PDGFC, NIPSNAP2, XYLT1, RNF167, GSTA1, NDUFB6, TMEM126B, CSRP3, PGC, RDH11, CEACAM8, MT3, SAXO6, ABAT, EPHA4, ARID4A, BEX1, NPY, CD164, CD46, MBIP, GSTA4, HSPA13, SELENOP,
IARS2, SELENOF, CFI, ZFP36L1, RCN2, LYVE1, COQ8A, FZD6, MICU2, IL17RB, FHL1, FAM162A, SNCA, SSX2IP, ZCCHC10, COMMD8, EPAS1, YEATS4, ABCB6, TCEAL1, STOM, CYTL1, C1D, NPTX1, CDC7,
PTGER3, CKAP2, LRRC40, TGFBR3, FKBP1B, MT1M, GALNT12, SPARCL1, EAPP, IQGAP2, DCXR, HELLS, MGAT4A, AHSP, UBA2, MIS12, OSTM1, NSL1, SLC2A4RG, COL4A5, KLHL23, APOA1, RNF130, PEX3, ENC1,
GPR171, MT1G, ELK3, CNOT8, GPR65, TSPAN12, RAPSN, GSTM3, AK4, DPY19L4, HADHA, MERTK, POLE3, TMEM165, CTSC, KYAT3, ENPP4, TMEM38B, PDE2A, INSIG1, PKN2, CLEC10A, PDIA3, FRZB, RMI1,
SLC35A5, ZNF468, ERLIN2, ITGB3BP, OLFM1, HHEX, TIA1, KRT10, GEMIN2, PPP1R2, IDH1, ERI2, CAPZA2, LSM2, DES, SDC2, LY6H, PLA2G2A, MAOA, UBE2E1, ADAM9, GINS1, KCNG1, NUP43, EIF5A,
SLC37A4, IGFBP5, BMI1, CDC42, ACYP2, MOCS2, TRAPPC13, STK17A, PPA2, SCNN1A, RACGAP1, ZZZ3, SEPTIN10, E2F8, CRLF1, CCK, ANKRD46, CASP8, MINPP1, AKR1C1, MT1H, NCAM1, GPX3, CCDC47, FOXG1,
NPTN, CCNE2, PRKCB, C1orf115, CRYZ, CADPS2, CD302, SLC17A7, CPB1, ATP2B4, NETO2, DUT, TXNIP, GCLC, OLFM4, CDS1, ZNF184, EIF4E, COMMD10, RAD54B, PDE3B, ACTL6A, TMED5, TRMT11, ARPC5

Decreased expression (248):
HSPA1A MMP1 AUTS2 PIP ATF3 BHLHE41 KRT14 MAGEA3 GPRC5A IFIT3 RELB INHBA HSPA2 IFI27 TNFAIP3 PBX3 ISG20 IGFBP6 TUBB2A TRIM29 IFIT1 MX1 HSPA6 BIK MME
SCGB2A2 IER5 MAP7 THBS2 ASS1 SCGB2A1 SFRP4 FIS1 DEFB1 PODXL EFHD1 S100A7 TFPI2 PAEP KLF6 CST1 PLAUR PCOLCE SLC5A6 TUBB2B CXCL8 FTH1 RCAN1 RGCC CYB5R2
SIK1 PPP1R15A MYOF TPPP3 LRRC15 MARCKS CX3CR1 RND3 CLDN8 PTHLH PCDH9 STEAP3 ADAMTS1 GBP2 LTBP2 RFTN1 MVP NEBL BASP1 DCN FXR1 SERPINB2 PHLDA2 TFF1 ADM
DNAJC2 SLC18A1 KLK11 KRT15 ISG15 FTSJ3 SEMA5A CA12 ANXA1 LAMC2 MMP3 CEMIP POU2AF1 AK1 STC1 CSRP2 ANO1 PARP12 TRIP6 ISLR LIMCH1 SRD5A1 COBL PLAAT3 SOX9
SOX4 AIM2 MAGEA12 YBX3 SPRR3 PDE4DIP KRT18 PELI1 DNAJB2 TYMP COL6A1 OXTR GPR137B DSP RALA TSPAN8 TMEM131L PLPP2 WDR45 KLK10 GPNMB PFDN2 AEBP1 NID2 SLC7A7
HMOX1 SLC2A6 COL16A1 TAGLN2 RRAD TCTA OSR2 PRKCA COL10A1 CTSK CALB1 CBX1 KRT23 ACTA2 CARD10 CHAC1 HSPA8 CD81 DUSP10 MYB LAMP3 BTG1 PERP TIMM22 RRAGD
DNAJB1 XIC JMJD6 LAMB3 TSPO FGF1 ANK3 BTF3P11 AHNAK2 ARPC1B OAS3 KIAA0930 CHMP2A WARS1 SQSTM1 CAPG EIF6 OLFML1 HSPB1 SNF8 SULF1 SLC12A2 RRP12 NOP53 HSPH1
OGA MZB1 DST KLF4 TUBB3 AHSA1 APOD MAFF IKBKE OLFML2A COL9A3 SLC7A11 FOSB MAP1A PFKFB3 CRYAB SERPINE1 TIPARP CTSZ LGALS9 AATF EEF1A2 SEPTIN11 MAGEA1 TNFRSF10B
AREG PSAP SCGB1D2 ZNF395 KRT7 ZKSCAN1 PLXND1 LMCD1 KLHL24 PLIN3 ROBO1 HERC6 HSPB8 DUSP1 PAPSS2 HSP90AA1 GSDME RIPK2 XPO7 CEL MEAK7 CNP KRT19 SWAP70 PLK2
ALCAM MUC5B SCPEP1 OPTN BUD31 RABAC1 PDGFRL ECM1 ASCC2 CXCR4 APOL2 XPNPEP1 L1CAM PLLP SPR IFI35 DEPP1 GADD45A CYP27B1 S100A11 FAM50A FAR2 AZGP1
